Gene set: BRD-K91237281
Species: Homo sapiens
Database: Harmonizome dataset LINCS L1000 CMAP Chemical Perturbation Consensus Signatures
Set type: small molecule perturbation
Association: gene-small molecule associations by differential expression of gene following small molecule perturbation
Measurement: gene expression by L1000 assay

Increased expression (2):
LRPAP1 H2BC12

Decreased expression (5):
NUDT9, USP7, CLN3, GAPDH, EPHB2
